UNC-0321
Homo sapiens, PTMsigDB

Category: sites that change under a drug in P100 assays

Proteins with sites that go up (45):
- AFF1 (ALF transcription elongation factor 1): S588 up
- AHNAK (AHNAK nucleoprotein): T4100 up
- ARHGEF17 (Rho guanine nucleotide exchange factor 17): S546 up
- BCLAF1 (BCL2 associated transcription factor 1): S648 up
- CEP170 (centrosomal protein 170): S359 up
- CEP350 (centrosomal protein 350): S1648 up
- CRTC1 (CREB regulated transcription coactivator 1): S113 up
- DTL (denticleless E3 ubiquitin protein ligase adapter): S697 up
- EDC4 (enhancer of mRNA decapping 4): S729 up
- EIF4G3 (eukaryotic translation initiation factor 4 gamma 3): S1131 up
- EPB41L5 (erythrocyte membrane protein band 4.1 like 5): S348 up
- FAM111A (FAM111 trypsin like peptidase A): S62 up
- GLI2 (GLI family zinc finger 2): S970 up
- H1-10 (H1.10 linker histone): S31 up
- HSPB1 (heat shock protein family B (small) member 1): S78 up
- IRF2BP2 (interferon regulatory factor 2 binding protein 2): S240 up
- IWS1 (interacts with SUPT6H, CTD assembly factor 1): S720 up
- LDB1 (LIM domain binding 1): S302 up
- LMNB1 (lamin B1): S23 up
- NCAPD2 (non-SMC condensin I complex subunit D2): S1315 up
- NOL7 (nucleolar protein 7): S133 up
- NOLC1 (nucleolar and coiled-body phosphoprotein 1): S538 up
- NPM1 (nucleophosmin 1): T199 up
- PCM1 (pericentriolar material 1): S93 up
- PHF8 (PHD finger protein 8): S1021 up
- PLEC (plectin): S21 up
- PPP1CB (protein phosphatase 1 catalytic subunit beta): T316 up
- PPP1R12A (protein phosphatase 1 regulatory subunit 12A): S995 up
- PRP4K (pre-mRNA processing factor kinase PRP4K): Y849 up
- RBBP5 (RB binding protein 5, histone lysine methyltransferase complex subunit): S497 up
- RBM10 (RNA binding motif protein 10): S89 up
- RBM15B (RNA binding motif protein 15B): S562 up
- RGPD3 (RANBP2 like and GRIP domain containing 3): S797 up
- SENP6 (SUMO specific peptidase 6): S221 up
- SF3B1 (splicing factor 3b subunit 1): T227 up
- SP1 (Sp1 transcription factor): S7 up
- SRRM2 (serine/arginine repetitive matrix 2): S2702 up
- SRSF11 (serine and arginine rich splicing factor 11): S207 up
- TLE1 (TLE family member 1, transcriptional corepressor): S286 up
- TP53BP1 (tumor protein p53 binding protein 1): T1672 up
- TP53BP2 (tumor protein p53 binding protein 2): S480 up
- UMPS (uridine monophosphate synthetase): S214 up
- ZCCHC24 (zinc finger CCHC-type containing 24): S65 up
- ZNF638 (zinc finger protein 638): S605 up
- ZNRF2 (zinc and ring finger 2): S145 up

Proteins with sites that go down (39):
- MACIR (macrophage immunometabolism regulator): S25 down
- AKAP1 (A-kinase anchoring protein 1): S151 down
- DFFA (DNA fragmentation factor subunit alpha): S315 down
- ZC3H18 (zinc finger CCCH-type containing 18): S534 down
- NUMA1 (nuclear mitotic apparatus protein 1): S1225 down
- RANBP10 (RAN binding protein 10): S386 down
- PKP3 (plakophilin 3): S95 down
- PAICS (phosphoribosylaminoimidazole carboxylase and phosphoribosylaminoimidazolesuccinocarboxamide synthase): S27 down
- LMNA (lamin A/C): S22 down
- LEO1 (LEO1 component of Paf1/RNA polymerase II complex): S630 down
- ABCC1 (ATP binding cassette subfamily C member 1 (ABCC1 blood group)): S930 down
- SEC61B (SEC61 translocon subunit beta): S17 down
- BBX (BBX high mobility group box domain containing): S183 down
- ULK1 (unc-51 like autophagy activating kinase 1): S556 down
- HSF1 (heat shock transcription factor 1): S363 down
- ZFP36L1 (ZFP36 like 1 zinc finger CCCH-type): S54 down
- OSBPL11 (oxysterol binding protein like 11): S181 down
- RSF1 (remodeling and spacing factor 1): S570 down
- LRRFIP2 (LRR binding FLII interacting protein 2): S328 down
- CSPP1 (centrosome and spindle pole associated protein 1): S459 down
- TLN1 (talin 1): S425 down
- ABLIM1 (actin binding LIM protein 1): S431 down
- EDC3 (enhancer of mRNA decapping 3): S161 down
- USP20 (ubiquitin specific peptidase 20): S413 down
- AKIRIN2 (akirin 2): S21 down
- EHBP1 (EH domain binding protein 1): S1058 down
- BRD4 (bromodomain containing 4): S1051 down
- EIF3F (eukaryotic translation initiation factor 3 subunit F): S258 down
- HUWE1 (HECT, UBA and WWE domain containing E3 ubiquitin protein ligase 1): S1084 down
- ABI1 (abl interactor 1): S225 down
- MICAL3 (microtubule associated monooxygenase, calponin and LIM domain containing 3): S1649 down
- EXPH5 (exophilin 5): S1821 down
- TCOF1 (treacle ribosome biogenesis factor 1): S1378 down
- SH3RF3 (SH3 domain containing ring finger 3): S381 down
- EIF4ENIF1 (eukaryotic translation initiation factor 4E nuclear import factor 1): S670 down
- EIF5B (eukaryotic translation initiation factor 5B): S164 down
- CTNND1 (catenin delta 1): S320 down
- PRKCA (protein kinase C alpha): S226 down
- MDC1 (mediator of DNA damage checkpoint 1): S998 down
